BRSK2
Homo sapiens, CM4AI KOLF21J CRISPRi Gene Perturbation Atlas, Harmonizome

Up-regulated genes (230):
ADGRG1, ADGRG7, ADHFE1, AGAP2, AGBL4, ALAS2, AMOT, ANXA13, ANXA2R, AOC3, AP4B1, AQP4, ARID3C, ARRB1, ASB5, ASGR2, ASPA, ATAD2B, ATF7IP, AXIN1, AZGP1, BEST3, BPIFB1, BRDT, C13orf42,
C15orf62, C1orf116, C1orf162, C1orf87, C5AR2, CACNA2D4, CALCA, CALML5, CCDC190, CCDC43, CCNO, CDH19, CDH5, CFAP119, CFAP299, CHRD, CHRM1, CHRND, CITED1, CLDN34, CLDN9, CLNK, CNIH3, COL6A5, COX6A2,
CPSF2, CPSF4L, CRX, CSAG3, CTAGE9, CX3CR1, DCBLD2, DDN, DDTL, DHH, DLX3, DTHD1, DUXB, ENTPD8, ERVV-1, ESRP1, ETV2, FADS6, FAM177B, FAM24A, FBXO6, FFAR1, FLT1, FOXN4, FRMPD2,
FRRS1, GALNT9, GATA4, GBP1, GBP6, GCOM1, GJC2, GLI1, GLUD2, GLYATL3, GOLGA8O, GOLPH3L, GPR75, GPRC6A, GREM1, GRIK2, H1-8, H2BC1, H4C14, HMGN1, HORMAD1, HRNR, HSPB2, HSPB6, IL1A,
IL37, KCNA5, KCNJ1, KCNJ5, KCNJ8, KDM5C, KHDC3L, KRT17, KRT79, LGALS12, LHCGR, LOC107986837, LRPPRC, LRRC14B, LRRC31, LRRC46, MAMDC4, MARCOL, MC1R, MINAR2, MRC1, MRLN, MS4A14, MS4A4E, MYL4,
NAT16, NEUROD2, NFILZ, NIM1K, NIPAL4, NOD1, NR2F2, NXPE4, OCSTAMP, OR11A1, OR14J1, OR56B4, ORM2, OTUD6A, OXGR1, PABPC1L2B, PAGE2B, PAQR3, PCDH8, PCDHA7, PCDHGA12, PGAM4, PLEKHA4, PODN, POSTN,
POTEI, POU2AF1, PRDM1, PRDM12, PRM1, PRPF19, PRSS57, PRTN3, PTH1R, PTPRH, RAG2, RANBP3L, RARS1, RAX2, RBP4, RIPK3, RNF128, RPEL1, RPL13A, RRH, RSPO1, S100A6, SAG, SBK1, SERPINA11,
SERPINB8, SFTPD, SHROOM1, SLC26A9, SLC28A2, SLC6A20, SLC6A3, SMIM43, SP5, SPACA3, SPAG8, SPATA31C2, SPMAP1, SPMIP1, SPMIP11, SPX, SRGAP2C, SRP68, SSTR5, SYCP3, TAL2, TEKT5, TEX12, TEX264, TGM3,
TIMM50, TMEM200C, TMEM215, TMEM225B, TMEM275, TMEM45B, TMPRSS15, TPBGL, TRIM37, TRUB2, TSPAN8, TSSK4, TTR, UGP2, UGT1A8, USP4, UTS2B, VAX2, VPREB3, VRK2, WFDC13, WNT10B, WNT7B, XRCC3, ZACN,
ZCCHC12, ZNF3, ZNF541, ZNF548, ZP1
